Organism: Homo sapiens
Source: Harmonizome dataset Tahoe Therapeutics Tahoe 100M Perturbation Atlas
Set type: drug perturbation
Association: gene-drug perturbation associations by differential expression of gene following drug perturbation
Measurement: gene expression by RNA-seq

Increased expression (100):
HSP90AA1, NPM1, HSP90AB1, NEK7, PTMA, PTPN12, RPS12, HNRNPH1, RPL12, RPL9, HNRNPA2B1, FAM13A, CTSC, PCBP2, UBA6, ANXA1, NRCAM, WSB1, ATP5F1E, OGA, RNF145, ZMYM2, ASPH, XPO1, GPAT3,
HNRNPU, RPS3, TNPO1, CENPF, RPL23, RPS17, ESYT2, PNISR, CNOT8, RPL3, KDM6A, TOP2A, MT2A, YWHAZ, CTNNB1, CXCL5, BTAF1, RPL37A, SET, PRDX1, NR1D2, PLAUR, LUC7L3, PTGR1, TPM3,
ANP32B, DPY19L1, DNAJC5, RPL35A, PABPN1, ADAM9, RPL17-C18orf32, DHX9, ANLN, CHD1L, ITGAV, SP3, MSN, HNRNPH3, POFUT4, ARRDC3, BDNF, INSIG2, RBM25, SLF1, ZNF292, POTEF, MXI1, CALM1, NGLY1,
UQCRB, KIF5B, HIF1A, RAI1, PHIP, NAP1L1, FOSL1, CCNL1, HNRNPD, HSPA8, NQO1, NFE2L1, DTL, ANP32E, SREK1, USP3, ATP13A3, COX7B, HMGB2, NUCKS1, NAV2, RPS27, YTHDC1, ACTR2, HNRNPA1

Decreased expression (100):
GAPDH CD55 PDE4D FN1 HSPA5 PDE10A EFNA5 HSP90B1 PSD3 CDH11 ABL2 KYNU FNDC3A HERC4 IGFBP3 PITPNC1 NAMPT GDA ELL2 PM20D1 SCD PLCB1 ZC3HAV1 LIMCH1 SRGAP1
BASP1 SMAD2 EEF2 PLEKHA5 MAML3 TFPI2 SPOCK1 NPAS2 AGAP1 CDH13 TM4SF1 ASH1L ADGRD1 CYP1B1 ARIH1 P3H2 IGF1R SLC7A11 EIF1 ABLIM1 CD44 RASSF8 P4HB GBE1 COL4A5
ADAMTS6 IARS1 COL5A2 MCL1 COL8A1 SAMD4A UBC NCOA7 TRIO TGFBI AGTPBP1 MKLN1 PDLIM5 SPAG9 PRKN EGR1 NR4A3 CANX DOCK5 PTPRM GNAS INTS6 ACTG1 HDLBP NALF1
IL6 ANKHD1 TNFAIP3 SMYD3 ZSWIM6 SMOC1 ANTXR1 LOC112694756 VCL SLC38A2 RAB7A NR4A1 CTIF AUTS2 OSMR TPT1 INHBA ASTN2 SLC44A1 CUX1 CHL1 LAMA1 PYGL NFX1 DOCK4

Gene list: Darolutamide_NCI-H460
Darolutamide perturbation in NCI-H460 cell line (Tahoe Therapeutics)
